CPC015 MCF7 6H-amg 9810-10.0
Homo sapiens, Enrichr library LINCS L1000 Chem Pert

Set type: genes differentially expressed after treatment with a drug or compound
Resource: https://clue.io/

Up-regulated or higher (16):
- ZNF512B (zinc finger protein 512B)
- ADAM17 (ADAM metallopeptidase domain 17)
- KAZN (kazrin, periplakin interacting protein)
- XK (X-linked Kx blood group antigen, Kell and VPS13A binding protein)
- ALDH9A1 (aldehyde dehydrogenase 9 family member A1)
- NRIP3 (nuclear receptor interacting protein 3)
- ITM2B (integral membrane protein 2B)
- PSG1 (pregnancy specific beta-1-glycoprotein 1)
- NRP1 (neuropilin 1)
- APEH (acylaminoacyl-peptide hydrolase)
- EPHA3 (EPH receptor A3)
- MAP2K2 (mitogen-activated protein kinase kinase 2)
- LOX (lysyl oxidase)
- IPO9 (importin 9)
- TAF6 (TATA-box binding protein associated factor 6)
- PRPF4 (pre-mRNA splicing tri-snRNP complex factor PRPF4)

Down-regulated or lower (13):
- REEP4 (receptor accessory protein 4)
- CACNG4 (calcium voltage-gated channel auxiliary subunit gamma 4)
- LY75 (lymphocyte antigen 75)
- ARHGAP33 (Rho GTPase activating protein 33)
- HBB (hemoglobin subunit beta)
- FTSJ1 (FtsJ RNA 2'-O-methyltransferase 1)
- NTRK2 (neurotrophic receptor tyrosine kinase 2)
- CLEC7A (C-type lectin domain containing 7A)
- APOOL (apolipoprotein O like)
- BAHD1 (bromo adjacent homology domain containing 1)
- EIF5A (eukaryotic translation initiation factor 5A)
- KRTAP9-9 (keratin associated protein 9-9)
- DHX29 (DExH-box helicase 29)
